Gene list: LJP006 MCF10A 3H-ZSTK-474-0.12
Species: Homo sapiens
Database: Enrichr library LINCS L1000 Chem Pert
Set type: genes differentially expressed after treatment with a drug or compound
Resource: https://clue.io/

Up-regulated or higher (51):
- ADGRG2 (adhesion G protein-coupled receptor G2)
- AKR1C3 (aldo-keto reductase family 1 member C3)
- ANK3 (ankyrin 3)
- ARMCX1 (armadillo repeat containing X-linked 1)
- ATP1B1 (ATPase Na+/K+ transporting subunit beta 1)
- BTG1 (BTG anti-proliferation factor 1)
- CCNG2 (cyclin G2)
- CD24 (CD24 molecule)
- CD59 (CD59 molecule (CD59 blood group))
- CHIC2 (cysteine rich hydrophobic domain 2)
- CITED2 (Cbp/p300 interacting transactivator with ED-rich tail 2)
- CLU (clusterin)
- CPA3 (carboxypeptidase A3)
- CREB1 (cAMP responsive element binding protein 1)
- CXCL12 (C-X-C motif chemokine ligand 12)
- DSP (desmoplakin)
- FGF13 (fibroblast growth factor 13)
- GPX3 (glutathione peroxidase 3)
- HSD17B11 (hydroxysteroid 17-beta dehydrogenase 11)
- IARS2 (isoleucyl-tRNA synthetase 2, mitochondrial)
- IGF1R (insulin like growth factor 1 receptor)
- KRT19 (keratin 19)
- KRT7 (keratin 7)
- LGALS3 (galectin 3)
- LGR4 (leucine rich repeat containing G protein-coupled receptor 4)
- LPL (lipoprotein lipase)
- MAMLD1 (mastermind like domain containing 1)
- MAP7 (microtubule associated protein 7)
- MFAP5 (microfibril associated protein 5)
- NIBAN1 (niban apoptosis regulator 1)
- NR2F2 (nuclear receptor subfamily 2 group F member 2)
- OSBPL10 (oxysterol binding protein like 10)
- OSBPL1A (oxysterol binding protein like 1A)
- PAWR (pro-apoptotic WT1 regulator)
- PEG10 (paternally expressed 10)
- PEG3 (paternally expressed 3)
- PHACTR2 (phosphatase and actin regulator 2)
- RGS1 (regulator of G protein signaling 1)
- S100P (S100 calcium binding protein P)
- SCGB1D2 (secretoglobin family 1D member 2)
- SCGB2A2 (secretoglobin family 2A member 2)
- SELENOP (selenoprotein P)
- SGCE (sarcoglycan epsilon)
- SLC26A2 (solute carrier family 26 member 2)
- STAB1 (stabilin 1)
- TCF4 (transcription factor 4)
- TGFBR2 (transforming growth factor beta receptor 2)
- TSC22D3 (TSC22 domain family member 3)
- TSPAN13 (tetraspanin 13)
- TXNIP (thioredoxin interacting protein)
- ZNF185 (zinc finger protein 185 with LIM domain)

Down-regulated or lower (35):
COL5A2 RRS1 TKT FOS CXCL8 ADORA2B CDC25A SLC7A11 MMP9 IER2 CLNS1A ETV1 FOLH1 G0S2 DPYSL3 EREG P3H2 SLC4A4 CHL1 SCD MYRF ACP3 FKBP11 GSDME SPARC
EGR1 PRPF4 APOE IGF2BP3 EGR3 STEAP1 MME IPO13 IL1B PRAME
